CRCGN015_MCF10A_48H:M19
Homo sapiens, Harmonizome dataset Carcinogenome Chemical Perturbation Carcinogenicity Signatures

mestranol 97.87 um perturbation at 48 h in MCF10A (Carcinogenome)

Set type: small molecule perturbation
Association: gene-small molecule perturbation associations by differential expression of gene following small molecule perturbation
Measurement: gene expression by L1000 assay

Increased expression (37):
CCP110 GRB10 ZNF589 PRKCQ CDC42BPB SIRT3 PSMD5 SNX10 PECR CBX1 RASSF2 EPHA1 DUS2 KYAT1 RASIP1 SNX11 NUP62CL TRDMT1 NUDT2 THUMPD1 MTCL1 PIK3C2A FRMD4B GFOD1 PNPO
GAB2 RCBTB1 PRMT7 NAT10 SPATA7 UEVLD ETAA1 KIF1B LRRC20 PTBP2 CDK5RAP2 HSPA1A

Decreased expression (66):
- S100A8 (S100 calcium binding protein A8)
- VIM (vimentin)
- STUB1 (STIP1 homology and U-box containing protein 1)
- PLK2 (polo like kinase 2)
- GNAS (GNAS complex locus)
- ADI1 (acireductone dioxygenase 1)
- MSMO1 (methylsterol monooxygenase 1)
- RPN2 (ribophorin II)
- PABPC1 (poly(A) binding protein cytoplasmic 1)
- CD58 (CD58 molecule)
- EEF1B2 (eukaryotic translation elongation factor 1 beta 2)
- ATP5F1E (ATP synthase F1 subunit epsilon)
- CALM2 (calmodulin 2)
- CHORDC1 (cysteine and histidine rich domain containing 1)
- COX5B (cytochrome c oxidase subunit 5B)
- MPC1 (mitochondrial pyruvate carrier 1)
- TMA7 (translation machinery associated 7 homolog)
- TENT5C (terminal nucleotidyltransferase 5C)
- SCNN1B (sodium channel epithelial 1 subunit beta)
- UQCRQ (ubiquinol-cytochrome c reductase complex III subunit VII)
- SLC25A3 (solute carrier family 25 member 3)
- RPL38 (ribosomal protein L38)
- NELFCD (negative elongation factor complex member C/D)
- CDK4 (cyclin dependent kinase 4)
- H3-3A (H3.3 histone A)
- PSMD6 (proteasome 26S subunit, non-ATPase 6)
- GTF3A (general transcription factor IIIA)
- ISOC1 (isochorismatase domain containing 1)
- CEBPZ (CCAAT enhancer binding protein zeta)
- SH3BGRL3 (SH3 domain binding glutamate rich protein like 3)
- BLOC1S1 (biogenesis of lysosomal organelles complex 1 subunit 1)
- AVEN (apoptosis and caspase activation inhibitor)
- PSMD10 (proteasome 26S subunit, non-ATPase 10)
- SLC16A7 (solute carrier family 16 member 7)
- PABPC3 (poly(A) binding protein cytoplasmic 3)
- NUTF2 (nuclear transport factor 2)
- MAP1LC3B (microtubule associated protein 1 light chain 3 beta)
- RPL19 (ribosomal protein L19)
- SLC10A3 (solute carrier family 10 member 3)
- EIF2B1 (eukaryotic translation initiation factor 2B subunit alpha)
- GOLGA7 (golgin A7)
- TSPAN31 (tetraspanin 31)
- WNT8B (Wnt family member 8B)
- CDH18 (cadherin 18)
- CDH10 (cadherin 10)
- DECR2 (2,4-dienoyl-CoA reductase 2)
- HERPUD1 (homocysteine inducible ER protein with ubiquitin like domain 1)
- UBA52 (ubiquitin A-52 residue ribosomal protein fusion product 1)
- RPL3 (ribosomal protein L3)
- RPS10 (ribosomal protein S10)
- GPX7 (glutathione peroxidase 7)
- EMC7 (ER membrane protein complex subunit 7)
- GDF2 (growth differentiation factor 2)
- CDX2 (caudal type homeobox 2)
- RPL4 (ribosomal protein L4)
- YBX1 (Y-box binding protein 1)
- IGFLR1 (IGF like family receptor 1)
- OS9 (OS9 endoplasmic reticulum lectin)
- NPPA (natriuretic peptide A)
- SPTBN2 (spectrin beta, non-erythrocytic 2)
- TUBA1C (tubulin alpha 1c)
- MAGEA8 (MAGE family member A8)
- HHAT (hedgehog acyltransferase)
- ZNF646 (zinc finger protein 646)
- FKBP6 (FKBP prolyl isomerase family member 6 (inactive))
- SOAT2 (sterol O-acyltransferase 2)
